CDK2_knockdown_90_GSE27869
Homo sapiens, Harmonizome dataset GEO Signatures of Differentially Expressed Genes for Kinase Perturbations

Study: GSE27869
Link: http://www.ncbi.nlm.nih.gov/geo/query/acc.cgi?acc=GSE27869
Set type: kinase perturbation
Association: gene-kinase associations by differential expression of gene following perturbation of kinase
Measurement: gene expression by microarray

Increased expression (300):
MAPK8, GGCX, RPL32, TAF6L, DNAJC7, CDC42EP4, PLPP6, PRUNE1, TMEM94, SYPL1, CZIB, ENTR1, NECAB3, TGOLN2, ILRUN, VPS39, SYT3, ARHGEF15, ZCCHC4, PELO, GUCD1, MTRF1L, MSTO1, ZC3H4, RPL13P5,
SARM1, ZFYVE9, GPT2, ATP6V1E1, PEX5, NSA2, AMDHD2, FYRD1, PGS1, SMG9, PFN2, DDX43, VAC14, ZNF641, MITF, SCAND2P, KCTD15, RPL10A, PPFIA1, XPC, DNAJB2, ALG13, KCTD2, EIF4G1, HP1BP3,
AHCYL2, MYNN, NTN3, HECTD4, ZC3H7B, PAICS, SLC1A4, PISD, ITGB1BP1, ALDH4A1, LOXL4, WWP2, UVRAG, BCL6, PRORP, MTERF4, CEBPZOS, GOLM2, ARL8B, HPS6, PAFAH2, MYO18A, C18ORF21, SMYD2, PTCD3,
NXF1, GPC1, ZSCAN30, KAT2A, MRPL45, PKD1, BSDC1, INF2, PCYT1A, MLLT1, TMEM9B, DHX35, CDK3, SMAD3, ME3, FAM219B, RBM8A, TENT2, ZNG1E, MMP14, LINC01278, TRIM32, BCAS2, LYSMD4, GINM1,
SART3, RPIA, IL13RA1, THAP10, ADAM23, PSMF1, FGD5-AS1, SLC35E3, SAXO6, USP19, TGM2, SCD5, RETREG2, PTPN9, ABHD12, GIN1, SPEN, VARS1, PRELID2, ERCC2, SDHAF3, CHFR, FXR1, NUDT16L1, ABHD4,
TMEM39B, SLC35D4, FERRY3, PFAS, YWHAB, MTERF1, KRABD4, TECPR2, SYVN1, HOXB3, FES, ACSS1, CRISPLD1, ACSS2, SUN1, MLXIP, SPRYD3, TMOD3, SRPRB, ERAP1, LOC81691, CRLF3, EPB41L2, GORASP2, RPUSD2,
NUP214, ABCA10, ARMC7, ZNF410, RBM18, DCLRE1C, KIF1B, STK32B, ANGEL1, RCCD1, CASP9, OGDH, NRN1, SLC39A1, TMEM234, FAABTP, PGBD1, MICB, FAHD1, ZNF606, ZNF611, GCDH, TUT1, CTDSPL, GPSM1,
ARL15, NDFIP1, CLEC11A, IFT80, ASB7, SH3GLB2, FUZ, AQR, SPR, ARVCF, UMPS, ATG9A, GGNBP2, DPY19L2P2, PAK1, ZNF746, TAF1D, ENTPD5, PORCN, ERICH1, TEP1, IFNGR2, HNRNPH3, ACHE, UTP3,
ERO1B, ARID3A, HYI, RPAP2, ENTPD6, MAST2, DPP3, PACC1, LRFN4, TMT1A, CHMP4B, CDH23, CEP170B, INPP1, CCPG1, MLH3, STRN3, NOL6, PRRC2C, ZNF583, CLN5, RSRC1, TAMM41, RGS14, SP1,
PFKFB3, ALG9, SNX18, TXNDC11, PNLIPRP2, PHAX, NRBP2, EBAG9, AP4M1, THUMPD3-AS1, TIMP2, ATXN7L3, TNIP2, SRRM2, PUS3, CDK7, SIGIRR, SCARF1, NIPAL2, TMEM45B, F11R, DCUN1D4, TMEM185B, FTO, MTFMT,
PRMT2IP, ABHD6, FUBP1, MRC2, BCORL1, COX18, TOMM20, FGD1, RAB40C, CFAP43, PXN, TRMT61B, USP9Y, AGPAT3, CCDC3, ATG16L1, VPS41, CTSL, ZFAT, NPY4R, KDM1B, ALG12, CHTF18, TTC38, TTPAL,
RAB6B, MFSD8, EPN2, ZFAND5, GZMM, RAB2B, HBEGF, PICK1, LZIC, ING3, SERPINB9, ZNF155, RABL3, TMEM267, RAMAC, MRPL52, TANC1, MSANTD3, CTNNA3, ZNF696, TOR1AIP2, CDC42, EML2, ZNF577, SLC75A1

Decreased expression (300):
RPL18A, RPS3, RPS14, DNASE1, PTP4A2, PLK1, RPS15A, HBS1L, RPL19, NIPAL3, CCNT1, APEX1, ABHD2, RPL14, TPT1, ZZEF1, TRMT112, LDHB, UBAP2L, SIN3B, RPS12, RPL15, NOP10, MFSD2A, EEF1G,
ATP5PF, TAF15, EEF1A1, USF2, EPB41, MINDY1, DNAJC3, RPSA, BABAM2, ATP5F1B, MIEN1, ARHGAP45, ANAPC1, MTCH2, RABGAP1L, MRPL9, DCXR, RPS24, MED6, DYRK1A, SS18L2, SLC35D2, ZNF207, XRCC6, ECSCR,
NDUFA1, PRDX6, ARPP19, GTF2F2, SETX, POFUT1, PCBP1, KRTCAP2, KSR1, SNTA1, DPF2, MRPS14, CSNK2B, PSMA2, PDZD11, RPS3A, NDUFS4, NDUFS3, USP3, SF3B5, BNIP1, EIF4E2, CDC123, GBGT1, KAT8,
DAD1, H2AC17, TSPAN9, TUBA8, TRNAU1AP, ATOX1, TXNDC15, USP30, C14orf119, RPS9, MRPL21, DDX23, NCAPH2, POGK, FOXC2, CMC2, ANAPC5, RANBP3, NDUFA8, NTNG2, RFT1, WWP1, RPS5, AKR1B1, GSTA4,
PPP2R5C, PIGF, BAG4, MTCH1, FBRSL1, PRKD2, PYURF, MKRN1, KLHL26, POLR2G, HEATR5B, CLPTM1L, BNC2, CPQ, ZDHHC3, PCK2, KCTD10, PREP, SRGN, SEC22C, ATP6V0A4, COPZ1, PTCD2, S100A16, DAGLB,
OSER1, TAF9, ICAM2, USP39, RBMXL1, COG3, TMEM41B, SGTA, MRPS15, PAM16, MRPS30, EP300, RAC2, SNRPA1, NRF1, SMAD5, TMEM126B, GPHRB, ZNF512, NDUFB9, NFAT5, CDS2, ATP5MG, CLK4, EXOC4,
MAP3K7, PCP4, DBT, SNRPD3, EMC3, AMD1, TNFAIP2, FBL, ZNF8, MIA2, TMBIM4, PUF60, RPL8, MRPS17, DEDD2, RWDD3, CBR4, SCML1, PIK3C2A, ERG28, MED26, CIAO2A, EIF3H, TMSB10, ANO10,
UQCR10, ATP5PO, LOC155060, PSMA4, LMCD1, TTC1, DHRS7B, WASF2, IPO9, SF3B1, R3HDM4, SRSF9, SH3KBP1, PDLIM4, ZSCAN32, GPR83, ARSK, SS18L1, P4HA2, GSS, CD9, PYCR2, ANKRD13A, TMEM69, LTA4H,
PHB1, YTHDF3, CYB5B, ITPKB, SMAD2, CCT7, PPM1H, ZNF134, COX7B, AP2A2, SRI, USB1, COX7A2, LIMS1, CDK4, ZNF184, RPL41, SMDT1, GATB, ACAP2, MRPL1, UBE2I, GMEB2, LIN7B, GUK1,
TMEM131, POU3F1, AKT1S1, KCTD17, EMC7, PHTF1, MAD2L1BP, BRI3, SLC26A11, SNRPB2, NKIRAS2, KHDC4, MRPS28, ERCC3, MSL3, SLC22A4, MYO7A, TMEM183A, TSEN34, WNT1, NRDC, ATRAID, KIF3C, MRPL57, NFYC,
EMP2, ZDHHC4, MBTPS1, MRPL13, BBOF1, COX15, DEF8, SUPV3L1, SNRNP48, ARFGAP3, FBXO22, RPS27L, HLA-DPB1, CKS2, MRPL38, RNPS1, SIL1, BBS9, PIAS2, PLEKHM2, COX6A1, TMEM186, RPS13, EIF1B, MAP3K8,
FANCE, FBXO5, PRKCD, TTI2, MOB4, UFL1, DYM, WSB2, HMG20A, COPZ2, TUBAL3, USP4, SMAP1, CREB1, THOC5, POFUT3, DPM1, MOSPD1, EEF1B2, MOB1B, ABHD16A, TMEM184B, HYCC1, UBE2T, XPO5
